Sodium Arsenite-10 mg/kg in Saline-Rat-Liver-1d
Rattus norvegicus, Enrichr library DrugMatrix

Set type: genes differentially expressed in rat or human cells and tissues after a compound
Resource: https://ntp.niehs.nih.gov/drugmatrix/

Up-regulated or higher (290):
Psma5, Pdk2, Fmo3, Cyp51, Use1, Orm1, Acat1, Tfrc, Cavin3, Cxhxorf38, Hmgn1, Akr1d1, Sec11a, LOC366772, Gbe1, Cyp7a1, Acss2, Clec4f, Alas1, Cisd1, Mif, Trir, Immt, Apcs, S100b,
Pdia3, Fyttd1, Fasn, Dgat2, Mrps5, Slc6a13, Mgst1, Atp5po, Insig2, Macrod1, Crot, Pon1, Pnpla2, Hprt1, Rdh16, Tmem14c, Gckr, Creg1, Snw1, Nudt4, Hibadh, Nme2, Acly, Pgam1, Txn1,
Cyp3a23-3a1, Cfap20, Slc38a2, Gck, Nsdhl, Aox1, Akap4, C9h2orf69, Mtarc2, Wsb2, Slc27a2, Slc37a4, Msmo1, Adtrp, Slc22a1, Gc, Zfp469, Ppp1r3c, Asgr1, Mtch2, Mxd4, Akr7a3, HSD3B, Rdh11, Csad,
Adprs, Otc, Lipc, Ces1e, Mapk14, P4hb, Cib2, Tsku, Stard10, Atp5f1a, Herpud1, Dio1, Comt, Enc1, Snx5, Ugt2b15, Gdf15, Hmgb1, Mrfap1, Klf9, Retreg1, Atp6v1c1, Tmub1, Cdkn1a, Psma6,
Uqcrh, Hmox1, Rps11, Idi1, Gsr, Fth1, Emc3, Ndufa3, Pnp, Gucy1b2, Myd88, Canx, Slc2a2, Pgk1, Etfb, Aldh3a2, Ephx1, Sc5d, Ppp2r1b, Acta2, Itih3, Ddx6, Pxmp4, Akr1c14, Cyp2c22,
Acox2, Scarb1, Cldn3, Ifrd1, Dstn, Btg2, RGD1565889, Apoe, Sec11c, Upb1, Pbld1, Atp5f1c, Hsd3b7, Tollip, Cyp2c6, Slc40a1, Dhrs3, Hmgcr, SULT1C1, Bckdhb, Pgrmc1, Yars1, Gamt, Serpina10, Tsc22d3,
Dnajc3, Sdf4, Bri3, Vdac2, Pxmp2, Mfsd2a, Ivns1abp, Nt5e, Cbs, Zfp354a, Cox7b, Khk, Rpp14, Cfi, Dus1l, Hmgcs1, Agxt2, Pkdcc, Wbp1l, Tram1, Fkbp5, Adipor2, Vmp1, Nop58, Ddx24,
Reep6, Mst1, Serpina3c, Apoa5, Mgmt, Fmo5, Cp, Sar1b, Arl8b, Fam162a, Ltap1, Vkorc1, Atp13a1, Serpind1, Mtss1, Cdc42, Itm2c, Ang, G3bp2, Ca3, Anapc2, Cyp1a2, Ftcd, Psmb7, Cpt2,
Rpl6, Gsta2, Tmem205, Apoa1, Fads2, Pmvk, Inmt, Sult1e1, Tmbim6, Atp5f1d, Ubqln1, Ebp, Gstt3, Ugp2, Tob2, Fabp7, H1f0, Echs1, Cdc42ep4, Ldha, Decr1, Enpp2, Rbm25l1, Sod2, Cideb,
UGT1A6, Selenof, Hoga1, Copz1, Wbp2, Pdia4, Ube2g2, RGD1565157, Cope, Polg2, Acp2, Psma4, Gdi2, Hp, Psme1, Pck1, Atp5pb, Cstb, C5h1orf50, Il6r, Rab5if, Lurap1l, Clta, Acads, Selenoi,
Gch1, Ebpl, Nupr1, Myh9, Hsd17b2, Slc66a2, Cth, Dnajb9, Stap2, Calm3, Col18a1, Vdac3, Spp2, Zfp189, Ces1c, Acaa1b, Rps17, Ugdh, Marveld1, Shmt2, Atp5mc2, Serpina11, Fads1, Eif2s2, Sdf2l1,
Nr1h3, Ptgis, Cebpa, Gstm1, Gsta3, Tmem176a, Kynu, Ube2b, Lamp2, Emc10, Ppcs, Cyp3a18, Rida, Furin, Ccs

Down-regulated or lower (310):
C13h1orf115, Hsd17b6, Fbxo9, Stmp1, Dhtkd1, Cxxc5, Serping1, Rbm8a, Inhbe, Fetub, Adhfe1, C3, Prdx4, Abcb11, Serp1, Prkd3, Mgat3, Tars1, Ostf1, Ahcy, Selenop, Mpnd, C8b, Rab38, C5l1,
Gls2, Scn4a, Rps10, Serpina3m, Mcrip2, Pecr, Kat2b, Srd5a1, Tmem256, Gtf2h5, C4bpb, Eif5, Pyroxd2, Mrps12, Rnf128, Pigr, Nit2, Pacc1, Id2, Serpina3n, Hacl1, Atp6v0b, Nfe2l2, Zmat2, Ndufb11,
Slc22a7, Fmc1, Asic3, Map2k5, Rbis, Ip6k1, Slpi, Trappc13, Lrp1, Ppif, Acaa2, Amacr, Itpa, G6pc1, Araf, Sult2a1, Mrpl50, Stac3, Pld2, Polr2i, Abca8a, Cops4, Pgap6, Spcs3, Pop5,
Tln2, Rnf8, Dhrs1, Dnase1l3, Rpl39, Prodh2, Esd, Rarres2, Lgals8, Perp, Dpyd, Pkig, Timm8a1, Prelid1, Cyp2e1, Isca2, Il33, Rps6, Sf3b2, Scp2, Smad5, Cdipt, Abcc6, Prdx1, Slc19a2,
Dnmt1, Mag, CES5, Cox19, Ephx2, Manf, Bex3, Echdc2, Eln, Nr1h4, Nmt1, Zfhx4, F10, Ssx2ip, Apoa2, Psme4, Nedd4, Mal2, Uqcrc2, Tmed10, Crb3, Eif4g2, Rnf10, Dynll1, Fahd1,
Rps20, Pabir1, Atp5mc1, Paxx, Fmo1, Oaf, Osgin1, Ndufs7, Rpl32, Banf1, Retsat, Dab2ip, Dpys, Prph, Mogs, St3gal6, Sult1a1, Kdelr1, Alad, Stt3b, Cxcl12, Slc7a7, Rps15, Bpnt1, C1qbp,
Cmbl, Sypl1, Phb2, Uox, Cdo1, Apoc1, Tomm22, Nptxr, Nipsnap1, Larp7, Cyb5a, Ctdsp1, Tmem50a, Ppa1, Nlgn2, Prr14, Asgr2, Fbxw5, Psmg1, Prodh1, Fahd2a, Tyrobp, Psme2, Ywhag, Rnase4,
Dusp2, Fbp1, RGD1561181, Tm4sf4, Vegfa, Smim14, Hmga2, Ndufb8, Urah, LOC120101643, Ola1, Dram2, Havcr1, Htra1, LOC685548, Dmac1, Churc1, Mcee, Pc, Rpl10, Capn15, Acadvl, Gjb1, Ccl6, Anpep,
Rad23b, Vrk3, Gnmt, Zfp36l1, Cdh17, Kgd4, Rpl12, Ndufb10, Alas2, Akr1a1, Cyp2f4, Mrpl28, Tmlhe, Igfbp3, Unc5a, Clp1, Cmpk1, Sert1, Mrps16, Adora3, Cops9, Amfr, Acadm, Popdc2, Pts,
Aif1, Gnpnat1, Pnrc2, Pdia5, Ccz1, Med23, Tubb4b, Kmt5c, C1qa, Psmc2, Tspan12, Sparc, Tpt1, Acox1, Ammecr1l, Slco2b1, Rraga, Dlc1, Bsg, Shfl, Sdhb, Yif1a, Ndufb5, G0s2, Mat1a,
Itga7, Acsl4, Slc25a30, Grhpr, Xylb, Gpalpp1, Slc38a3, Mat2b, Mmp2, Kank1, Marchf6, Sdc2, Mdh2, Adh1c, Ibsp, Ppp1cc, Icam1, Dcxr, Glod5, Atp5mc3, Sod1, Glyatl2, Rbp1, Rpl10a, Urod,
Rps3a, Erlin1, Clic2, Pah, Id3, Hao2, Kcna2, Chst10, Diaph1, Ssna1, Tent2, Cyp2a2, Tacr1, Hspa8, C2, Hrg, Hadh, Aspg, Nrep, Rps19, Ndufaf8, Hspb3, Pccb, Haao, Cisd3,
Wfdc2, Baz1b, Mrpl16, Bkgd, Rpl23, Itih4, Alb, Gys2, Vps29, Vtn
